# CPC006 A549 6H-px12-30.0

Organism: Homo sapiens
Source: Enrichr library LINCS L1000 Chem Pert
Set type: genes differentially expressed after treatment with a drug or compound
Resource: https://clue.io/

Up-regulated or higher (27):
- AP1M2 (adaptor related protein complex 1 subunit mu 2)
- AURKA (aurora kinase A)
- C11orf71 (chromosome 11 open reading frame 71)
- CAP2 (cyclase associated actin cytoskeleton regulatory protein 2)
- CHRNA9 (cholinergic receptor nicotinic alpha 9 subunit)
- COL1A1 (collagen type I alpha 1 chain)
- CUL9 (cullin 9)
- EIF2B3 (eukaryotic translation initiation factor 2B subunit gamma)
- EZH2 (enhancer of zeste 2 polycomb repressive complex 2 subunit)
- H3C11 (H3 clustered histone 11)
- HEBP1 (heme binding protein 1)
- HLF (HLF transcription factor, PAR bZIP family member)
- HLTF (helicase like transcription factor)
- HOMER2 (homer scaffold protein 2)
- HSPG2 (heparan sulfate proteoglycan 2)
- IFT122 (intraflagellar transport 122)
- KIF2C (kinesin family member 2C)
- KRT5 (keratin 5)
- NPC1 (NPC intracellular cholesterol transporter 1)
- OGT (O-linked N-acetylglucosamine (GlcNAc) transferase)
- PAX8 (paired box 8)
- PHKB (phosphorylase kinase regulatory subunit beta)
- PPARG (peroxisome proliferator activated receptor gamma)
- REX1BD (required for excision 1-B domain containing)
- SH3BP5 (SH3 domain binding protein 5)
- SLC5A6 (solute carrier family 5 member 6)
- XBP1 (X-box binding protein 1)

Down-regulated or lower (52):
- FN1 (fibronectin 1)
- AFF1 (ALF transcription elongation factor 1)
- DTNA (dystrobrevin alpha)
- MAP2K4 (mitogen-activated protein kinase kinase 4)
- P2RY14 (purinergic receptor P2Y14)
- ESRRA (estrogen related receptor alpha)
- GHRHR (growth hormone releasing hormone receptor)
- PROS1 (protein S)
- TMA16 (translation machinery associated 16 homolog)
- COL2A1 (collagen type II alpha 1 chain)
- IDH2 (isocitrate dehydrogenase (NADP(+)) 2)
- IGHM (immunoglobulin heavy constant mu)
- GLRX (glutaredoxin)
- SNHG20 (small nucleolar RNA host gene 20)
- AMZ2 (archaelysin family metallopeptidase 2)
- PGM1 (phosphoglucomutase 1)
- EDA (ectodysplasin A)
- EDNRB (endothelin receptor type B)
- TSR3 (TSR3 ribosome maturation factor)
- IL16 (interleukin 16)
- NPR2 (natriuretic peptide receptor 2)
- TEX41 (testis expressed 41)
- CDK1 (cyclin dependent kinase 1)
- ULK2 (unc-51 like autophagy activating kinase 2)
- FGA (fibrinogen alpha chain)
- PLEKHH3 (pleckstrin homology, MyTH4 and FERM domain containing H3)
- CD68 (CD68 molecule)
- CDC42BPA (CDC42 binding protein kinase alpha)
- LBP (lipopolysaccharide binding protein)
- CD93 (CD93 molecule)
- APRT (adenine phosphoribosyltransferase)
- IGSF3 (immunoglobulin superfamily member 3)
- P2RY2 (purinergic receptor P2Y2)
- ACTL7A (actin like 7A)
- CACNA1I (calcium voltage-gated channel subunit alpha1 I)
- GUF1 (GTP binding elongation factor GUF1)
- ANK2 (ankyrin 2)
- ATP5MJ (ATP synthase membrane subunit j)
- CALU (calumenin)
- EP300 (EP300 lysine acetyltransferase)
- HESX1 (HESX homeobox 1)
- BLNK (B cell linker)
- CD40 (CD40 molecule)
- ALG6 (ALG6 alpha-1,3-glucosyltransferase)
- PPP2R5D (protein phosphatase 2 regulatory subunit B'delta)
- IFT74 (intraflagellar transport 74)
- RBCK1 (RANBP2-type and C3HC4-type zinc finger containing 1)
- BLOC1S1 (biogenesis of lysosomal organelles complex 1 subunit 1)
- CDKL3 (cyclin dependent kinase like 3)
- AIF1 (allograft inflammatory factor 1)
- HSPH1 (heat shock protein family H (Hsp110) member 1)
- IDH3A (isocitrate dehydrogenase (NAD(+)) 3 catalytic subunit alpha)
